Nfe2l2 KO mouse GSE18344 sample 1259
Mus musculus, Enrichr library Gene Perturbations from GEO

Study: GSE18344
Set type: genes differentially expressed after knockdown, knockout, mutation or overexpression of the named gene
Resource: http://www.ncbi.nlm.nih.gov/geo/

Up-regulated or higher (120):
1110059E24Rik 1810014B01Rik 2310001H17Rik 2700079J08Rik 2810025M15Rik 4833417J20Rik 5033430J17RIK Grp 6030451C04Rik 6720475J19Rik 9030425L15Rik 9130008F23Rik A330009N23Rik Adat2 Adm AI120166 AI506816 Ankrd1 Arsj AU019754 BB163080 BC005561 BC023969 Bex1 Bpifa1
C130075A20Rik Ca14 Calhm5 Calml3 Ccl17 Cd200r4 Cd209a Cd209c Cd209d Cdhr1 Ckmt2 Clec4b1 Corin Cox6a2 Cox8b Csrp3 Ctla2b Ctse Cysltr1 D15Wsu126e D330040H18Rik Dcstamp Dhdh E030016H06Rik Ear1
Erdr1x Esm1 Etfrf1 Exosc3 Frem1 G0s2 G530011O06Rik Gm19990 Gm7536 Golt1b H2bc18 Has1 Hspa1a Il6 Kbtbd4 Kcne3 Klra17 Lipf LOC100503923 LOC100504128 LOC100505062 LOC552901 LOC553089 Ltf Mcub
Mlip Mme Mrpl55 Myl7 Myo1h Myom2 Myoz2 Ndnf Nthl1 Oas1e Pgam2 Phf5a Pln Prxl2b Psca Pttg1ip Rbm45 Rnd3 Rpl31 Samd12 Scgb3a1 Smpx Spdyaos Srl Tcap
Tdg Tes3-ps Tfpi2 Tmem182 Tmem71 Tmsb15l Tnfaip6 Tnnc1 Tnni3 Trpc6 Tslp Tspan8 Ttc6 Vgll4 Xlr3b Ywhaz Zfp146 Zfp600 Zfp626 Zfp874b

Down-regulated or lower (480):
Atg9a, Epas1, Phrf1, Camsap3, Tbx2, Gltp, Ntf5, Prg2, Tle3, Mapre3, Col23a1, Adamtsl5, Jup, Togaram2, Sfrp2, Epop, Emilin2, Reep6, Cyp2a5, Comt, Sema4d, Hspg2, Agpat1, Susd2, D17H6S56E-5,
Tbc1d13, Aldh4a1, Shb, Xist, Lfng, Slc39a4, Ppnr, Tubb4a, Nynrin, Phf1, Arap1, Igkv15-103, Igfbp2, Tmem14c, Zswim8, Clip2, Wnk4, Cd19, Arhgap10, Zhx2, Fbxw5, Vasp, Zfp653, Shank3, Zbtb39,
Nqo1, Tnxb, Camta2, Ccdc97, Csf2rb, Plekhg5, Rap1gap, Scn1b, Krt80, Ccdc120, Ssh3, Zc3h12a, Hk1, Gon4l, Prr12, Cited2, Dnase1l3, Ighv1-72, Igkv6-25, Flot2, Bahd1, Plekhd1, Cdr2l, Spock2, Ctdnep1,
Igfbp4, Gdpd3, Chpf, Ring1, Orm2, Tle2, Ltbr, Thy1, Cdh5, Hs6st1, Col15a1, Ubl7, Tmc6, Adgrg1, Mast3, Pdk2, BC037034, Scaf1, Slc35c1, Rnu7, Parvg, Ighg3, Vps52, Sts, Derl3,
Zbtb7b, Slc40a1, Abca2, Ces1g, Pmepa1, Amz1, Palm, Tesk1, Ccdc88b, Sox13, Ear3, Zfp579, Clec4n, Ace, Cep250, Zfp652, Igkv6-20, Ptms, Chst8, Mllt1, Ubap2, Spen, Igsf8, Hsf4, Them6,
Pltp, Ccl4, Cox4i2, Itga5, Jak3, Capn1, Cwc22, Sh2b3, Tbc1d22b, Zbtb45, Map3k11, Atp13a2, Eif4ebp2, Slc7a8, Slc16a3, Deaf1, Pou2af1, Sema3f, Ppp6r1, Ppp1r18, Furin, Pglyrp1, H2-Q7, Rasal3, Mpp2,
Aox3, Ltbp4, Hnf1b, Spib, Cnksr1, Ubqln4, Plxna1, Rfng, Mical2, Pianp, Ces1f, Dctn1, Src, Tmem184a, Bcat2, Pcdh1, Mknk2, Foxp4, Coro2b, Cnpy3, Wnt4, Igkv9-120, Me1, Gata3, Cd4,
Cebpa, Hap1, Gse1, Pip4k2c, Arrb2, Flt4, Notch3, Khsrp, Blvrb, Kmt2b, Acox2, Mark4, Cd177, Marco, Hdac5, Mocs1, Ubald1, Sbf1, Smarcc2, Cebpb, Trim3, Parm1, H2-K1, Arhgap33, GM2397,
Mmp11, Zfp385a, Ctxn1, Fcer2a, Lipg, Gpr137, Rnf123, Rara, Dtx3, Igkv8-30, Pacs1, Igkv19-93, Pip5k1c, Igkv6-15, Ncor2, Padi4, Oplah, Klhdc8b, Clec4e, Btbd2, Mmp15, Ogdh, Mapkapk2, Fbrs, Dmpk,
Pitpnm2, Csk, Npr1, Fkbp8, D11Ertd717e, Siglecg, Nfic, Ccdc40, Nr1d1, Cln6, Calcoco1, Srebf2, Cc2d1a, Creld1, Maz, Cxcl14, Pkd1, B3gnt7, Homer3, Scly, Zfp57, Polr2a, Rusc2, Relb, Sec14l1,
H2-Q8, Inafm1, Gpx2, Hpn, Mark2, Cbx6, Agap3, Cst7, Cpox, Wnt11, Bcl3, Scnn1a, Card10, Lpar3, Cnot12, Ticam1, Adora1, Tomm6, Ehmt2, AU040320, Vars1, Tsc2, Carm1, A130088B03Rik, Rnf128,
BC048546, Dot1l, Abhd14b, Raver1, Pik3r2, Mafb, Fcna, Rgl1, Fetub, Zfp362, Triobp, Bcam, Hmga1b, Ang3, H2-Ea, Lbp, Cd79a, Trp53i11, Gjb2, Arl8a, Sod3, E2f4, Anxa11, Def6, Rps6ka4,
Rnase2a, Ighm, Slc4a2, Plbd2, Nfe2l2, Celsr1, Paqr4, Creb3l1, Ces2g, Adam15, Tle5, H2-L, Akr1b8, Adamtsl4, Fiz1, Leng8, Borcs6, Hsf1, Lipa, Aox1, Man1b1, Actn1, R3hdm2, Myo18a, Prss8,
Tha1, Prkar1b, Ptov1, Pstpip1, Foxj1, Tns2, Aldh16a1, Unc13d, Plscr3, Extl3, Chd3, Ttyh3, Slc11a1, Zdhhc18, Ap2a1, Fmnl1, Tie1, Eln, Prr29, Shc1, Adgrl1, Six5, Galnt2, Sp2, Slc7a5,
Vamp2, Fam110a, Lrp10, Plekho2, Nkx2-1, Pacs2, Vat1, Pla2g2d, Gdf15, Pak4, Ighg, AI837181, Fbf1, Arhgdia, Git1, Ddx19a, LOC100503186, Anpep, Irf2bp1, Rfx1, Unc93b1, Sorbs3, Cxxc5, Fntb, Hc,
Itpr3, Kifc3, Ncdn, Hmg20b, Ppp1r37, Gmip, Zmiz2, Rapgef1, Mtch1, Igkv4-72, Rtkn, Hectd4, Zfp395, Cacnb3, Ctdsp1, Mex3d, Igk-V21, Lrch4, Lrrn4, Cdk18, Gm6756, Ttc21a, Ighg1, Glycam1, Map7d1, Pcbp4,
Steap3, Pcgf2, Selenon, Ube2o, Nnat, Wdtc1, Vps72, Nectin2, Ppp2r3d, Samd4b, Ski, Cxcl5, Kctd17, Rgs11, Rtl8a, Cracdl, Wbp2, Smtn, Kifc2, Dpp9, Itgb4, Xxylt1, Sf3a2, Unk, Mink1,
Gga1, H2-D1, Tnfrsf1b, Ralgds, H2-Q2, Slc25a23, Snai1, Ncln, Slc36a1, Prg4, Ighg2b, Igk, Trim32, Atf5, Grin2c, Kdm4b, Sipa1, Parvb, Kmt5c, Lgals3bp, Osgin1, Abcd1, Epn1, Nbeal2, Ada,
Fam193b, Cic, Grk2, Numbl, Vegfb, Nbl1, Gprc5a, Syvn1, Fabp7, Lrp5, Itga3, H2-Q6, Prr3, Txnrd1, Tgfb1, Mrtfa, Gpsm3, Slc43a2, Ces1e, Spi1, Tead3, Hdac7, Pxn, Irf2, Kcnab2,
Lbh, Atxn2l, Pkn1, Atp6v0a1
